# CPC006 SNGM 6H-pik-90-10.0

Organism: Homo sapiens
Source: Enrichr library LINCS L1000 Chem Pert
Set type: genes differentially expressed after treatment with a drug or compound
Resource: https://clue.io/

Up-regulated or higher (63):
FERMT2 CDK10 CAPN10 EHD3 TBC1D1 IL22RA1 ARID4B FTSJ1 CTNND2 NPBWR2 STK38 COL4A3 CREM CDKL3 IGHM DNAJA2 ABCC8 RRP1B IFT74 RHEB WSB1 NRP1 MPP3 FOXM1 APOA1
HBB ARSD ALG12 XK GYG2 NBR1 PTPA DNAH6 INTS9 HAX1 WIPF2 CYP2R1 CUL5 ECD ABR DNMT1 EIF4G3 ORC1 ST3GAL6 EPS8 IGF1R PMP22 EGFR H2BC8 ASMTL
IDUA DHX38 ATP6V0E1 ADRA2B COQ8A CRLF1 GREM1 HAVCR1 ECEL1 SFRP1 SNHG20 RAD50 GPER1

Down-regulated or lower (85):
ABCA4, ACRV1, ALDH3A2, ALOX12, ALOX12B, AP3S2, APBB2, AQP1, ARF1, ARHGAP35, ASS1, ATP2B2, ATP6V0E1, BCR, BICD2, BMP1, BMP8A, BSPRY, BTC, C14orf93, C5, C6orf62, CCL18, CDC14A, CELF2,
CEP85, CFLAR, CHI3L1, COBLL1, COG2, COG7, COL4A3, CORIN, CRB1, CROCC, CTNND1, CTTN, CYP3A43, DAG1, DEPDC5, DHRS9, DLEC1, DLK2, DRAP1, DRD1, DSCR4, EDA, EED, EIF1AX, ELAVL4,
ELK1, EPAS1, ESS2, FBN1, GAD1, GDI2, GID8, GPRASP3, GPX7, GTSE1, HGFAC, HLA-B, HLA-DMA, HTATSF1, ICA1, IPO13, KXD1, LINC01565, MRPL19, PLSCR4, PRKACA, SLC29A1, SNCA, SPP1, TEDC2,
TIMM9, UBE3C, VGLL4, WNT6, ZMYM2, ZNF783, ZNF79, ZNHIT2, ZNHIT6, ZWINT
